Gene list: CPC006 SKMEL28 6H-hdac6 inhibitor isox-10.0
Species: Homo sapiens
Database: Enrichr library LINCS L1000 Chem Pert
Set type: genes differentially expressed after treatment with a drug or compound
Resource: https://clue.io/

Up-regulated or higher (86):
- ABR (ABR activator of RhoGEF and GTPase)
- ACKR4 (atypical chemokine receptor 4)
- ACOX1 (acyl-CoA oxidase 1)
- ADCK2 (aarF domain containing kinase 2)
- AKAP13 (A-kinase anchoring protein 13)
- AKR1C3 (aldo-keto reductase family 1 member C3)
- ALDH7A1 (aldehyde dehydrogenase 7 family member A1)
- AMDHD2 (amidohydrolase domain containing 2)
- AP3S2 (adaptor related protein complex 3 subunit sigma 2)
- APOC1 (apolipoprotein C1)
- APOE (apolipoprotein E)
- ARFGAP1 (ARF GTPase activating protein 1)
- ARL4C (ARF like GTPase 4C)
- ASCL1 (achaete-scute family bHLH transcription factor 1)
- BHMT2 (betaine--homocysteine S-methyltransferase 2)
- BNC2 (basonuclin zinc finger protein 2)
- CACNA1D (calcium voltage-gated channel subunit alpha1 D)
- CCDC144A (coiled-coil domain containing 144A)
- CCT8L2 (chaperonin containing TCP1 subunit 8 like 2)
- CCZ1 (CCZ1 vacuolar protein trafficking and biogenesis associated)
- CD8B (CD8 subunit beta)
- CD93 (CD93 molecule)
- CDK1 (cyclin dependent kinase 1)
- CDK13 (cyclin dependent kinase 13)
- CDK16 (cyclin dependent kinase 16)
- CERS4 (ceramide synthase 4)
- CLEC16A (C-type lectin domain containing 16A)
- COPS8 (COP9 signalosome subunit 8)
- CPOX (coproporphyrinogen oxidase)
- CRY2 (cryptochrome circadian regulator 2)
- CTSZ (cathepsin Z)
- CUL4B (cullin 4B)
- DBP (D-box binding PAR bZIP transcription factor)
- DHRS7 (dehydrogenase/reductase 7)
- EHD4 (EH domain containing 4)
- FBXO9 (F-box protein 9)
- FERMT2 (FERM domain containing kindlin 2)
- FOXC2 (forkhead box C2)
- GINS3 (GINS complex subunit 3)
- GNAI2 (G protein subunit alpha i2)
- GNG5 (G protein subunit gamma 5)
- GOLGA1 (golgin A1)
- GP9 (glycoprotein IX platelet)
- GRN (granulin precursor)
- HAUS5 (HAUS augmin like complex subunit 5)
- HMOX2 (heme oxygenase 2)
- HSPH1 (heat shock protein family H (Hsp110) member 1)
- HUNK (hormonally up-regulated Neu-associated kinase)
- HUS1 (HUS1 checkpoint clamp component)
- IGHM (immunoglobulin heavy constant mu)
- IMPG1 (interphotoreceptor matrix proteoglycan 1)
- ITGB4 (integrin subunit beta 4)
- KBTBD11 (kelch repeat and BTB domain containing 11)
- KIF18B (kinesin family member 18B)
- KLHL20 (kelch like family member 20)
- LGI1 (leucine rich glioma inactivated 1)
- MAGI1 (membrane associated guanylate kinase, WW and PDZ domain containing 1)
- MAP2K2 (mitogen-activated protein kinase kinase 2)
- MEAK7 (MTOR associated protein MEAK7)
- MEIS3P1 (Meis homeobox 3 pseudogene 1)
- MELK (maternal embryonic leucine zipper kinase)
- MTMR7 (myotubularin related protein 7)
- NBR1 (NBR1 autophagy cargo receptor)
- NCR3 (natural cytotoxicity triggering receptor 3)
- NFIB (nuclear factor I B)
- NFKBIA (NFKB inhibitor alpha)
- NPBWR2 (neuropeptides B and W receptor 2)
- NPTN (neuroplastin)
- NT5C (5', 3'-nucleotidase, cytosolic)
- PDHX (pyruvate dehydrogenase complex component X)
- PLPBP (pyridoxal phosphate binding protein)
- PLS1 (plastin 1)
- PLXDC1 (plexin domain containing 1)
- PTK2B (protein tyrosine kinase 2 beta)
- RAB11B (RAB11B, member RAS oncogene family)
- RASA1 (RAS p21 protein activator 1)
- RIPOR1 (RHO family interacting cell polarization regulator 1)
- TAOK2 (TAO kinase 2)
- TBC1D1 (TBC1 domain family member 1)
- TDRD3 (tudor domain containing 3)
- UBOX5 (U-box domain containing 5)
- UTP14A (UTP14A small subunit processome component)
- WASHC3 (WASH complex subunit 3)
- ZNF586 (zinc finger protein 586)
- ZNF814 (zinc finger protein 814)
- ZNF816 (zinc finger protein 816)

Down-regulated or lower (78):
- ASAP3 (ArfGAP with SH3 domain, ankyrin repeat and PH domain 3)
- TBC1D31 (TBC1 domain family member 31)
- GUF1 (GTP binding elongation factor GUF1)
- TMEM230 (transmembrane protein 230)
- DAXX (death domain associated protein)
- CLDN8 (claudin 8)
- DDX31 (DEAD-box helicase 31)
- AKR1C1 (aldo-keto reductase family 1 member C1)
- CDC14A (cell division cycle 14A)
- PTPN1 (protein tyrosine phosphatase non-receptor type 1)
- CAPRIN2 (caprin family member 2)
- ASPH (aspartate beta-hydroxylase)
- ATXN7L1 (ataxin 7 like 1)
- ACYP2 (acylphosphatase 2)
- ATP5MJ (ATP synthase membrane subunit j)
- CHRD (chordin)
- SESN1 (sestrin 1)
- BRD3OS (BRD3 opposite strand)
- TBP (TATA-box binding protein)
- CISD1 (CDGSH iron sulfur domain 1)
- SMNDC1 (survival motor neuron domain containing 1)
- BLZF1 (basic leucine zipper nuclear factor 1)
- CDK5RAP3 (CDK5 regulatory subunit associated protein 3)
- ACTR5 (actin related protein 5)
- CACNB1 (calcium voltage-gated channel auxiliary subunit beta 1)
- ZNF79 (zinc finger protein 79)
- RFX5 (regulatory factor X5)
- FBXO11 (F-box protein 11)
- COMT (catechol-O-methyltransferase)
- GRM4 (glutamate metabotropic receptor 4)
- HLA-DRA (major histocompatibility complex, class II, DR alpha)
- ZMIZ1 (zinc finger MIZ-type containing 1)
- BCR (BCR activator of RhoGEF and GTPase)
- WASF3 (WASP family member 3)
- CNOT8 (CCR4-NOT transcription complex subunit 8)
- ARHGAP15 (Rho GTPase activating protein 15)
- LYRM1 (LYR motif containing 1)
- ENPP1 (ectonucleotide pyrophosphatase/phosphodiesterase 1)
- NVL (nuclear VCP like)
- CAMK2B (calcium/calmodulin dependent protein kinase II beta)
- ARHGAP25 (Rho GTPase activating protein 25)
- HROB (homologous recombination factor with OB-fold)
- OR10J1 (olfactory receptor family 10 subfamily J member 1)
- ATP6V1C1 (ATPase H+ transporting V1 subunit C1)
- CDC14B (cell division cycle 14B)
- LINC00574 (long independently transcribed non-coding RNA 574)
- SLC25A16 (solute carrier family 25 member 16)
- GNPDA1 (glucosamine-6-phosphate deaminase 1)
- ILK (integrin linked kinase)
- HLA-DOA (major histocompatibility complex, class II, DO alpha)
- HUS1 (HUS1 checkpoint clamp component)
- ZNHIT6 (zinc finger HIT-type containing 6)
- RUVBL1 (RuvB like AAA ATPase 1)
- CCHCR1 (coiled-coil alpha-helical rod protein 1)
- FPGS (folylpolyglutamate synthase)
- ZNHIT2 (zinc finger HIT-type containing 2)
- FGA (fibrinogen alpha chain)
- ATP5MG (ATP synthase membrane subunit g)
- OXA1L (OXA1L mitochondrial inner membrane insertase)
- ATP5PO (ATP synthase peripheral stalk subunit OSCP)
- GARRE1 (granule associated Rac and RHOG effector 1)
- IGF1R (insulin like growth factor 1 receptor)
- KCNA6 (potassium voltage-gated channel subfamily A member 6)
- CSHL1 (chorionic somatomammotropin hormone like 1)
- BLVRA (biliverdin reductase A)
- EIF4EBP1 (eukaryotic translation initiation factor 4E binding protein 1)
- HNRNPH2 (heterogeneous nuclear ribonucleoprotein H2)
- SUV39H1 (SUV39H1 histone lysine methyltransferase)
- ECHS1 (enoyl-CoA hydratase, short chain 1)
- IFNA2 (interferon alpha 2)
- PDZK1 (PDZ domain containing 1)
- ZNF287 (zinc finger protein 287)
- DZIP1 (DAZ interacting zinc finger protein 1)
- STK10 (serine/threonine kinase 10)
- BAG3 (BAG cochaperone 3)
- DMAC2L (distal membrane arm assembly component 2 like)
- ESS2 (ess-2 spliceosome associated protein)
- ZNF783 (zinc finger protein 783)
